Organism: Homo sapiens
Source: Enrichr library LINCS L1000 Chem Pert Consensus Sigs
Set type: genes differentially expressed after treatment with a drug or compound
Resource: https://maayanlab.cloud/sigcom-lincs/#/Download

Up-regulated or higher (247):
DLK1, DNMBP, BCL2L1, CRIP2, NTRK2, SSX1, S100A7, SERINC5, BMP7, FNTA, MAMLD1, PRDX3, MYB, KRT7, GPR137B, PLAC8, ENPP2, EREG, GSTZ1, SNRPG, CST6, STAB1, SEMA4C, CRK, MARCKS,
SASH1, BCAM, AR, HEBP1, CYP1A1, S1PR1, COL4A5, LDOC1, ABLIM1, SELENOP, SLC25A14, AKR1C3, RRAS2, CD200, PAFAH1B1, APOBEC3A, ADGRF5, COPS4, APOD, NPEPL1, IL33R, APBB2, POU2AF1, CYP1B1, KLHL2,
BPGM, CTSC, IGFBP4, LSM2, DUSP5, BEX3, SPARCL1, SPON1, LGMN, GIMAP4, ACAP2, CDC42BPB, IGF2BP3, FABP6, CLDN3, EPHB2, KRT13, JCHAIN, MYCN, ELMO1, PCGF2, FGF13, BEX4, XPO7, USP7,
UCHL1, CLEC3B, ZNF467, R3HDM2, MAPKAPK3, CSF2RB, SLC39A6, HDGFL3, EPHX1, DOCK10, MYCL, SWAP70, ATXN1, EED, CCR7, VWF, ACKR3, ZNHIT6, RBM3, TNIP1, CSGALNACT1, FZD10, ALCAM, STEAP1, YWHAE,
TCL1A, MMP3, G3BP1, GNG11, AFF1, DIO2, TBX2, NEBL, CLIC2, FABP4, IL6, RGS5, TIMM9, PIP, GSTO1, TXNDC9, PHF11, PRDX2, UPK1B, FCER2, PDE4A, SLC5A6, HBB, GREB1, RNF144A,
CD9, LCP1, CCL19, AGRN, RNASE1, SPCS3, TFF1, CLMN, SH2B2, PAPSS2, WASF3, TNFSF10, TRIT1, PCCA, CISH, GRINA, GMFB, POLG2, MLF1, ZKSCAN1, GRK3, TACC1, C1GALT1C1, MANF, NUP43,
HILPDA, SLIT3, TGFBI, CSTB, UPP1, MMP10, ANKRD28, MLPH, PLA1A, CAMSAP2, MPO, COMMD8, ESR1, ZNF652, PIR, HDAC1, SERPINB9, PID1, MYO1D, MS4A1, TLR4, HYOU1, UBE2E3, RAPGEF2, SPP1,
GIMAP6, OPN3, TFPI, HSD17B4, RAB33A, PGAM1, EMP1, ZNHIT1, KYNU, DACH1, CHST1, DICER1, RASSF2, IRF4, MTERF3, TPM4, RAB38, MAP7, MAP4K4, PLPPR1, RPS6KA5, RFC3, HNMT, ENTPD1, SLC7A11,
ADGRE1, ERH, COL18A1, PBK, PEA15, TGM2, GTF2H5, PKIA, CDH6, ESD, CCN5, MYO5C, LPXN, CLU, CAPZA1, ENO1, SELL, RAMP2, TICAM1, RELB, PPP1CB, NCAPG, CENPU, AKR1C2, ZNF451,
SDCBP, CCNB1, GSTM3, ATG3, CLCA2, CD36, CDH5, IFITM1, SPEN, SLC15A2, MAP3K4, PIP4K2A, WSB2, EMX2, CCL21, FAM3C, L1TD1, FUCA1, TSPYL5, SLC16A6, SCUBE2, NOTCH3

Down-regulated or lower (245):
ABCC3, ACO1, ACTG2, ACTN1, AEBP1, AHCYL2, AHNAK2, AKAP1, AKAP7, ALOX5AP, ANOS1, ANXA10, AOC1, AQP3, AQP5, ARL4C, ASAP1, ASAP2, ATP1A1, AZU1, B3GNT2, BBOX1, BGN, BHLHE41, BPI,
BTG2, BTG3, CA2, CAMP, CANT1, CAPN3, CAPRIN2, CASK, CCDC91, CD164, CD44, CDC42EP3, CDH2, CDKN2A, CDKN2C, CEACAM1, CEACAM5, CEACAM6, CEACAM8, CHGB, CHI3L1, CHIT1, CHST3, CLC, CLEC11A,
CLTB, COL17A1, COL5A2, COL6A2, CPB1, CPE, CRISP3, CTDSPL, CTSE, CTSZ, CXCL14, CYBA, CYP3A5, DEFA4, DKK1, DMD, DNAJA1, DNAJA3, DNM1, DPYSL2, DTX4, EDEM3, EIF5A, EML4, ENTPD6,
EPHA3, ETHE1, FAP, FCGBP, FCGRT, FERMT1, FLRT3, FXYD3, FZD7, G0S2, GALNT2, GALNT3, GALNT6, GAS1, GATA6, GGCT, GLG1, GLI2, GNA11, GNAQ, GPRASP1, GRHPR, GSDMB, GYS1, HACD1,
HEPH, HSD17B2, IFRD2, IGLL1, INSR, IP6K2, ISL1, ITGA6, ITM2A, ITPRID2, JMJD6, KANK1, KCNK5, KCTD12, KLF5, KLK10, KLK5, KRT14, KRT16, LAMB1, LAMP5, LCN2, LGALS3BP, LGALS4, LGR4,
LOX, LTF, LYZ, MAOB, MCL1, MEIS2, MFAP5, MICALL2, MMP9, MPZL2, MRC2, MRPS16, MS4A3, MSLN, MT1G, MT1X, MUC5AC, MUC5B, MXRA5, MXRA7, NECTIN3, NEFH, NEFM, NHERF1, NPTX2,
NR3C1, NR4A2, NRIP3, OLFM4, OSBPL1A, OSBPL3, P2RX5, P4HA1, P4HB, PAM, PCNA, PER3, PI3, PKP2, PLAAT4, PLAUR, PLK2, PLTP, PNMA2, POP5, PPFIA1, PPP2R5E, PRG2, PRKD3, PRRG1,
PRSS3, PRTN3, PTGDS, PVALB, RAC2, RASSF1, RBM34, RCAN1, RETREG1, RFTN1, RFX5, RGS2, RGS4, RNF128, RUNX1, S100P, SCGB1D2, SCGB2A2, SCPEP1, SELENOW, SERPINA3, SERPINA5, SERPINB5, SERPINE2, SFRP1,
SHB, SIK1, SLC20A1, SLC24A3, SLC26A2, SLC2A3, SLC2A5, SLC35D1, SLC4A4, SLC75A1, SLC7A5, SLPI, SNAP25, SNRNP25, SNTB2, SORBS1, SPINK1, STUB1, STX3, SULT1C2, SYNM, TAGLN, TCN1, TESC, TFF2,
THBS2, TLK2, TMEM230, TOB1, TPM2, TRIM29, TSPAN1, TSPAN13, TSPAN8, TSPYL2, TUBB6, TWIST1, UAP1, UGCG, VAMP1, VEGFA, VILL, VNN1, VSNL1, ZNF281

Set: Ampyrone
